CPC014 MCF7 6H-hy-11005-10.0
Homo sapiens, Enrichr library LINCS L1000 Chem Pert

Set type: genes differentially expressed after treatment with a drug or compound
Resource: https://clue.io/

Up-regulated or higher (115):
AASS ABI2 ACHE ADAP2 ADCYAP1 ADH5 AKIRIN2-AS1 AKR1A1 AMDHD2 ANGPT2 AP2S1 APOO AQP8 ARC ARHGAP35 ARID5B ARL4C ARMC6 ATF4 ATN1 BBS4 BTF3 BTN3A2 C2orf72 CACTIN
CAPZA2 CARMIL1 CASP8 CCDC144A CCDC93 CCL13 CCNC CCND2 CD59 CDC5L CEP68 CFH CHML CLDND1 CLEC10A CLU CNDP2 CNPPD1 COLGALT2 CYP46A1 CYP4F11 DBP DDB2 DNAH3 DNAI2
DR1 DYNC1LI2 DYNLT1 EBF2 EI24 EIF1AX ENDOU ENSA ESR1 FBXL12 FERMT2 FLJ42627 GCNT2 GFRA2 GP2 GYG2 H2AX HEXB HIGD2A HTR5A IDUA IER3 INVS IPO7 IQGAP1
ITCH ITGA2B KANSL2 KAT6A KCND3 KXD1 LCN2 LHCGR LLPH MAP4K5 MIA2 NOP14-AS1 NOTCH2 ODR4 P4HA2 PGRMC1 PKP3 PLS1 PNOC PNP PPIB PPP1R26 PTN PTPRC RAD50
RALBP1 RFNG RNF34 SPACA9 SPDEF STUB1 SYNRG TAF1A TBC1D1 TCF25 TP53BP1 TRD ULK2 USP14 WSB1

Down-regulated or lower (106):
- ACOT7 (acyl-CoA thioesterase 7)
- ACRV1 (acrosomal vesicle protein 1)
- ADAMTS8 (ADAM metallopeptidase with thrombospondin type 1 motif 8)
- AFF1 (ALF transcription elongation factor 1)
- AGPAT2 (1-acylglycerol-3-phosphate O-acyltransferase 2)
- AGXT (alanine--glyoxylate aminotransferase)
- AKR1C1 (aldo-keto reductase family 1 member C1)
- ALPK3 (alpha kinase 3)
- ARF1 (ARF GTPase 1)
- ARL6IP4 (ARF like GTPase 6 interacting protein 4)
- ASTN1 (astrotactin 1)
- BABAM2 (BRISC and BRCA1 A complex member 2)
- BAX (BCL2 associated X, apoptosis regulator)
- BCL6 (BCL6 transcription repressor)
- BEX4 (brain expressed X-linked 4)
- BPESC1 (blepharophimosis, epicanthus inversus and ptosis candidate 1)
- BUB1 (BUB1 mitotic checkpoint serine/threonine kinase)
- CASP10 (caspase 10)
- CD7 (CD7 molecule)
- CDC20 (cell division cycle 20)
- CDC45 (cell division cycle 45)
- CDKAL1 (CDKAL1 threonylcarbamoyladenosine tRNA methylthiotransferase)
- CEP164 (centrosomal protein 164)
- CHIC2 (cysteine rich hydrophobic domain 2)
- CHRNG (cholinergic receptor nicotinic gamma subunit)
- CLEC16A (C-type lectin domain containing 16A)
- CLEC1B (C-type lectin domain family 1 member B)
- CLPP (caseinolytic mitochondrial matrix peptidase proteolytic subunit)
- CMKLR1 (chemerin chemokine-like receptor 1)
- COL4A3 (collagen type IV alpha 3 chain)
- CREBL2 (cAMP responsive element binding protein like 2)
- CREBZF (CREB/ATF bZIP transcription factor)
- DENND1A (DENN domain containing 1A)
- DGCR5 (DiGeorge syndrome critical region gene 5)
- DHX16 (DEAH-box helicase 16)
- DMP1 (dentin matrix acidic phosphoprotein 1)
- DNAI1 (dynein axonemal intermediate chain 1)
- DNAI7 (dynein axonemal intermediate chain 7)
- DNAJC24 (DnaJ heat shock protein family (Hsp40) member C24)
- DNASE2 (deoxyribonuclease 2, lysosomal)
- DOCK6 (dedicator of cytokinesis 6)
- DPYD (dihydropyrimidine dehydrogenase)
- DSCC1 (DNA replication and sister chromatid cohesion 1)
- EFCAB11 (EF-hand calcium binding domain 11)
- EGR4 (early growth response 4)
- EHD1 (EH domain containing 1)
- EIF1AX (eukaryotic translation initiation factor 1A X-linked)
- EPAS1 (endothelial PAS domain protein 1)
- EPB41L1 (erythrocyte membrane protein band 4.1 like 1)
- ERAP1 (endoplasmic reticulum aminopeptidase 1)
- FAM13A (family with sequence similarity 13 member A)
- FBXW7 (F-box and WD repeat domain containing 7)
- FGFR2 (fibroblast growth factor receptor 2)
- FOXO4 (forkhead box O4)
- FSHB (follicle stimulating hormone subunit beta)
- GNAL (G protein subunit alpha L)
- GPR161 (G protein-coupled receptor 161)
- GRB10 (growth factor receptor bound protein 10)
- GRM4 (glutamate metabotropic receptor 4)
- GUCY1A2 (guanylate cyclase 1 soluble subunit alpha 2)
- H3C11 (H3 clustered histone 11)
- HEG1 (heart development protein with EGF like domains 1)
- HIVEP2 (HIVEP zinc finger 2)
- HOXA10 (homeobox A10)
- HPN (hepsin)
- ICAM3 (intercellular adhesion molecule 3)
- IL1B (interleukin 1 beta)
- IPO13 (importin 13)
- IPPK (inositol-pentakisphosphate 2-kinase)
- ITFG1 (integrin alpha FG-GAP repeat containing 1)
- KLHL22 (kelch like family member 22)
- KXD1 (KxDL motif containing 1)
- LAMC3 (laminin subunit gamma 3)
- MINDY1 (MINDY lysine 48 deubiquitinase 1)
- MYLK (myosin light chain kinase)
- NR1H2 (nuclear receptor subfamily 1 group H member 2)
- NT5DC2 (5'-nucleotidase domain containing 2)
- OSGIN1 (oxidative stress induced growth inhibitor 1)
- OXLD1 (oxidoreductase like domain containing 1)
- PCM1 (pericentriolar material 1)
- PLA2G15 (phospholipase A2 group XV)
- PLK1 (polo like kinase 1)
- PPP1R17 (protein phosphatase 1 regulatory subunit 17)
- PPP2R3C (protein phosphatase 2 regulatory subunit B''gamma)
- PRDX6 (peroxiredoxin 6)
- RFC2 (replication factor C subunit 2)
- RFX5 (regulatory factor X5)
- RPS6KA1 (ribosomal protein S6 kinase A1)
- RRN3 (RNA polymerase I transcription factor RRN3)
- SHB (SH2 domain containing adaptor protein B)
- SLC19A4P (solute carrier family 19 member 4, pseudogene)
- ST7 (suppression of tumorigenicity 7)
- TBC1D31 (TBC1 domain family member 31)
- TCF20 (transcription factor 20)
- TFDP1 (transcription factor Dp-1)
- TIAM1 (TIAM Rac1 associated GEF 1)
- TRAM2 (translocation associated membrane protein 2)
- TRAPPC6A (trafficking protein particle complex subunit 6A)
- TRIB1 (tribbles pseudokinase 1)
- TSPAN3 (tetraspanin 3)
- TXNL4B (thioredoxin like 4B)
- VAV3 (vav guanine nucleotide exchange factor 3)
- VPS28 (VPS28 subunit of ESCRT-I)
- WASHC4 (WASH complex subunit 4)
- XPNPEP3 (X-prolyl aminopeptidase 3)
- ZMIZ1 (zinc finger MIZ-type containing 1)
